# BRD-K81418486_vorinostat_CORL23_6.0_h_11.1_um

Organism: Homo sapiens
Source: Harmonizome dataset LINCS L1000 CMAP Signatures of Differentially Expressed Genes for Small Molecules
Set type: small molecule perturbation
Association: gene-small molecule associations by differential expression of gene following small molecule perturbation
Measurement: gene expression by L1000 assay

Increased expression (120):
1060P11.3, ABHD6, AGT, ALDH1A2, ALDH2, ALDH4A1, ALDOC, ALOX5, ARPP21, ASRGL1, ATP6V0E2, ATP6V1D, BAMBI, BCL3, BLVRA, BLVRB, C14orf132, CDH1, CDK19, CDKN1A, CDKN1C, CHN2, CITED2, CKB, CLCA1,
CLDN3, CLPTM1, CPM, CTSH, CYB5R1, CYBB, CYFIP2, DEFA5, DNAJB1, EFNB2, EPHB2, EPHX1, FADS3, FKBP1B, FUCA1, GADD45B, GATA2, GDF15, GDPD5, GLRX, GNA11, GPD1L, GSDMB, HEBP1, HSPA1A,
HSPA2, ICAM1, IDH2, IFI6, IFT57, IGFBP5, IGL, IQGAP2, ISG15, ITM2A, LGMN, LGR5, LMO3, MAOA, MAPKAPK2, MAPT, MICAL1, MID1, MLF1, MPC1, MTMR11, MYH10, NEBL, NMU, NOSIP,
NPC2, NPY, NR2F1, OLFM4, PCP4, PDE9A, PEG10, PLA2G15, PLA2G2A, PLEKHB1, PLS1, PNMA2, PRKAR2B, PTGDS, PTPN1, PTPRE, RAP1GAP, RIMS3, RNASET2, ROGDI, RPS6KA1, RUBCNL, SCPEP1, SERPINA3, SGK1,
SLC1A1, SLC24A3, SLC25A4, SLC26A3, SLC4A4, SNN, SPINK4, ST3GAL5, STK17A, STX7, SULT1A1, TBPL1, TBX3, TCL1A, TNFSF10, TPPP3, TUBB2A, UCP2, WFS1, ZBTB18

Decreased expression (99):
ZNF652 DDIT4 MFAP5 KRT6B HMGA2 USP22 KEAP1 RASA1 SERPINB5 SERPINB1 PLAU PI3 GABPB1 FOSL1 TM4SF1 LCN2 DEPTOR MAPKAPK3 PTHLH KRT5 SLCO4A1 SLC35F2 SINHCAF COL15A1 KRT14
ZFP36L2 FSCN1 RCN1 SYNCRIP CALML3 AK4 FHL2 SPRR1A DUSP4 SUV39H1 SMAD3 IFI16 ANO1 KLK10 KRT6A ALDH3A1 PDGFC MRPS30 JADE2 KRT19 CCND2 OBSL1 NBN IER3 CYTIP
THBS1 SERPING1 DSP ANK3 GAL CADM1 SPART FNDC3B CRIM1 NRP1 BMAL2 PTGIS ALDH1A3 SPRR2B CCND1 ECPAS PTPRZ1 SERPINB3 SPRR3 TBC1D9 BTG1 RAB13 FGFBP1 UPK1B FAM3C
TLCD3A CXCL8 S100A2 PRPS2 PERP SMYD2 FST PHLDA1 BEX1 RPL10 EPCAM GAS2 EIF5 GRWD1 SPRR1B EREG ATF5 EIF5A NRIP1 SLPI MCM7 S100A7 APOBEC3B KRT13
